Organism: Homo sapiens
Source: Harmonizome dataset NIBR DRUG-seq U2OS MoA Box Gene Expression Profiles
Set type: drug perturbation
Association: gene-drug perturbation associations by differential expression of gene following drug perturbation
Measurement: gene expression by RNA-seq

Increased expression (3):
- CSNK2B (casein kinase 2 beta)
- MYL6 (myosin light chain 6)
- RPS15 (ribosomal protein S15)

Decreased expression (7):
BMS1, BRD4, MOCS3, MEPCE, NFYA, MMP9, PCNX1

Gene set: AB-98-HT45_1uM
Dose=1uM, Capsaicin, Vanilloid receptor agonist targeting TRPV1 (Novartis, 1548943)
Link: https://pubchem.ncbi.nlm.nih.gov/compound/1548943
